Set: CPC002 PC3 24H-jlk 6-10.0
Species: Homo sapiens
Database: Enrichr library LINCS L1000 Chem Pert
Set type: genes differentially expressed after treatment with a drug or compound
Resource: https://clue.io/

Up-regulated or higher (34):
TANK, CACNA1D, CMAS, GPX3, CRYGA, RAD50, TAF1A, AQP1, HNRNPH2, PHKB, GCLC, CCDC25, CDKN2D, AASS, NPPB, CCND1, CERS4, GAPDH, CRYGC, EI24, APMAP, SOX11, CCDC81, CST8, AOX1,
AP1S1, H4C4, CAV2, ODR4, CCND2, NR3C1, DYRK2, ANGPT2, H3C12

Down-regulated or lower (12):
- LILRB3 (leukocyte immunoglobulin like receptor B3)
- BCAR3 (BCAR3 adaptor protein, NSP family member)
- DPYSL4 (dihydropyrimidinase like 4)
- NUP133 (nucleoporin 133)
- DLEC1 (DLEC1 cilia and flagella associated protein)
- ATP8B2 (ATPase phospholipid transporting 8B2)
- NRSN2 (neurensin 2)
- IGFALS (insulin like growth factor binding protein acid labile subunit)
- RMC1 (regulator of MON1-CCZ1)
- DPM3 (dolichyl-phosphate mannosyltransferase subunit 3, regulatory)
- DIMT1 (DIM1 rRNA methyltransferase and ribosome maturation factor)
- NRP1 (neuropilin 1)
